GSE158834 7 V 6 PALMITIC ACID HUMAN
Homo sapiens, Enrichr library RummaGEO DrugPerturbations 2025

Study: GSE158834
Set type: genes differentially expressed after treatment with a drug or compound
Resource: https://rummageo.com/

Up-regulated or higher (1210):
ZIK1, AMBRA1, EML4, NHERF2, SFXN5, BUB1B, MRPS23, RSRC1, EML2, ZWINT, TTC5, HNRNPA2B1, EFHD2, ZFC3H1, STRIP2, IL27RA, ABRAXAS2, DNAJC10, PRSS23, SLC39A4, PEX3, FAN1, TSPAN15, FBXW7, ULK2,
IFT54, CBX1, PNPO, GLTP, HNRNPA3, ASF1A, ZNF302, SEMA4F, RPGR, GPKOW, RBM28, PDIA5, POGLUT3, BTN3A1, FTSJ3, LUC7L, FAAP100, NCLN, RAB27B, ASB13, MITF, CREBL2, ANKRD46, TRAF3IP2, ZDHHC16,
IFI35, RBP7, VPS4A, MOXD1, STX3, SUCLG2, CCDC57, CMSS1, PES1, TBC1D13, PHKB, OGFOD3, JUN, CTDSPL, TSEN15, RSAD1, SLC25A30, ANKRD40, TXNIP, PIGQ, CHMP6, EDC4, FBF1, GEMIN6, TRIP11,
UBE2Z, NOAZFP, NECTIN1, MEGF8, TFCP2L1, LACTB, DBF4B, HMG20B, HYI, VPS72, HECTD3, SNAPIN, SYPL2, YJEFN3, SLC19A1, BDH2, BID, BRPF3, APOOL, LMNB2, ITGA6, PGAP3, ZBTB39, NDUFC2, AGAP9,
DHRS4, IFRD2, COPS7B, PRRT3, SPEF2, PIK3C2B, G3BP2, ABRACL, CDKN2B, ZNF629, CYP2R1, ARMCX4, DNAJC12, SRBD1, QPRT, SENP8, MKKS, RNF26, LMNB1, SGSM3, DDX23, RBM25, REPS2, ZNF226, CTSV,
SLC35B1, FASTKD2, GNB1, LMNA, TYK2, SRPX, DPH5, ZNF433, REPS1, PLEKHB1, EIF4G1, MORC2, SLPI, TRAF6, EPM2AIP1, DMAC1, SNRPD3, NRIP3, MRPL39, CAMK1G, SRSF6, PIN4, UBE2D4, DOCK1, RHPN1,
USP7, CTBP1, CENPS-CORT, DNAJC18, DYNC2I2, ARHGEF6, KAT14, TAF9B, USP32, GSPT2, COQ10A, FKTN, THOP1, XK, TIMM17B, TMEM254, CACTIN, MAPKAPK3, TM6SF2, CADM4, TRO, STRADB, ISOC1, PCDHGA11, GPX3,
ELP2, DHX16, TRAK2, GPATCH4, SRSF5, BOD1, KDELR2, GATA6, SPPL2B, UNC119, OCRL, CTPS1, TAFAZZIN, ZNF589, ARMH4, GLDC, DAAM1, NVL, WSCD1, NRG2, CDK5, DGKQ, SERPINB1, DDX1, DBN1,
CDC37, ZNF780A, ATG2A, SORD, MLF1, ANTKMT, ADGRA3, CCDC28B, P3H4, CDK10, TARS2, SNAPC3, STK10, C5orf63, SNX1, DPF1, DPAGT1, SP8, GAD1, HMGA2, ACTR10, ITGA3, SRSF2, PPP1R37, IFT70B,
PLOD3, PIGW, PGGHG, CLINT1, ODF2L, SNX8, AGK, CAMK2G, HCN2, SUMO2, MATK, ZC3H7B, LY6E, SH3KBP1, CPAP, ITGA1, PIGM, MOB3A, ZMYM6, ZER1, CENPM, MAP2K3, ZNF22, RNASE3, CSRNP2,
EFR3A, ZNF786, RBBP9, DYNLL2, ZNF664, RASSF3, JMJD8, NEK3, MORN4, GTPBP3, CES3, CLBA1, PCDHGC3, CHCHD1, CYB5R1, ARL6, NDRG2, MRTO4, TMEM242, SH3BGRL2, NUP205, PTRHD1, IFIT1, HAX1, MLEC,
FAM124A, POGK, SELENOF, ERCC1, ZMYM1, ZNF32, WDR19, VARS1, SH2D3A, BCS1L, SRPK3, GTF2H4, MIPEP, SEPTIN8, ECEL1, DUSP22, DFFA, GORASP1, ZNF33A, RNF141, GLB1L2, CC2D2A, TMEM98, AUP1, SLC9A1,
PYGB, SLC5A6, G3BP1, LETM1, MFAP2, ZNHIT6, ZNF726, BOLA3, GPN1, PLPPR2, HCCS, ENGASE, RIMS4, NUP93, ARL6IP5, PSPC1, LZTR1, COL4A1, SH3GL2, SPRED1, STXBP2, DHRS4L2, HMGB1, NFATC1, IFTAP,
ZNF780B, EIF2B3, NOL8, PEX13, CUL7, TEX2, HPSE, NKIRAS2, CDK12, TRAM2, MRPS11, DYNLL1, NDUFB3, RIOK2, DUSP3, TOMM5, ZNF518A, MON1A, MRPL3, SLC9A7, MAP3K4, CLDN12, MPLKIP, MNAT1, IGFBPL1,
POLR1H, TRDMT1, HNRNPM, GEMIN5, PLAGL2, ADAM22, BIRC5, KIF11, B4GALT7, SERPINB6, KIAA0586, WDR91, RINT1, FAM229B, PTGES2, CCDC34, GALNT17, USP13, NDUFA5, SMG8, ZNF37A, ACTL6A, LSR, LDLR, CHDH,
TSFM, SLC38A9, CTXN1, TRIM14, GLI4, ABCG1, TOR2A, SYCP2, CDK11A, TRIM44, PYCR3, SMIM8, TJAP1, CORO6, CHID1, MTM1, SLC4A11, MICU1, TP53I11, ABCC5, PYCR1, UNK, PXMP2, PXMP4, MRPL16,
IFT56, TNFRSF11A, TMEM132A, TAMM41, GSN, RBL1, HIF1AN, BCKDK, TMEM25, KCTD20, RALB, MEN1, CEP164, BACE2, KDM1A, KANSL1, DYRK3, UQCC3, PSRC1, ZDHHC8, R3HCC1, FAM168A, MCTS1, SERPINH1, REEP5,
C11orf58, PSMD2, FLOT1, SLC25A23, ACTR6, SPATA31H1, SNRNP35, COG2, SH3BP5, ITGAV, FZR1, HNRNPH1, EHD3, YIF1B, FGFR1, BCAT2, PCBD2, HIRIP3, STUB1, BORCS8, WDR11, EEF2KMT, CCDC22, TXNRD2, TUBGCP3,
CMTR1, FKRP, SYTL4, ADORA1, TAF1C, SLIT2, HMG20A, MRFAP1L1, COL4A5, PCSK5, MAP4K4, NREP, WDR70, CPNE2, SNAPC2, ZNF260, TPM2, TCHP, TMEM59L, PPRC1, RPP21, F8A1, MAN2C1, NPTX1, SACK1D,
DGAT1, ZCCHC4, MBTPS2, DOK3, COQ5, MTMR1, U2SURP, COQ3, MBOAT1, USP48, FRS3, TRADD, ACADVL, CHMP1B, PPIC, SUSD5, NUDT12, INTS5, PI4KB, MAB21L1, MICOS13, MRPS31, NR2E1, STX16, SSRP1,
LIME1, POLD2, TMEM214, GTF3C3, LONP2, TMCC2, ADARB1, PWWP3A, CNTNAP2, LAS1L, C17orf75, JUP, ADI1, PTGR1, GGACT, ZNF169, POLK, SRSF8, BRD8, KBTBD6, PSTPIP2, GREB1L, ZFTRAF1, TIMM8A, RDH11,
WIZ, PGBD1, TBC1D2B, C2CD5, GOLGA2, MICAL2, COPS4, PRMT6, ZNF793, TMED9, NEU3, PERP, CCDC3, ATF5, GEMIN7, PCDH7, SLC12A9, REX1BD, SLC6A17, CHORDC1, PHF6, DHRS7, CHD4, PM20D1, ARHGEF16,
LIN9, ZNF619, ULBP3, SRSF3, SYK, ATP8B1, DNAJC5, DDX5, MRPL54, TRIM41, HADHB, KIF20B, VDAC1, TUT1, UXT, MRPL1, VANGL1, TMEM120B, ARPIN-AP3S2, KLHDC9, PROSER3, ZNF440, TSLIG3A, METTL26, DNAJB2,
CALD1, CCNL2, TMBIM1, KIF23, RRP15, ETHE1, VPS33B, RAI2, TTC12, IFT46, OSGEP, COX16, GTPBP8, MDH1, HMGCL, PIKFYVE, GALNT12, MRPL40, AGTRAP, SH3BGRL3, FASTK, IMPACT, PTGR3, GMPR, RBL2,
SNX19, VAMP1, SLC25A24, SLC29A3, NDUFA9, C1GALT1C1L, PABIR2, ERBB2, MAGED4, CA2, DAZAP1, KAT2A, LRIG1, ECT2, TBC1D8B, TSLIG3B, RTL8B, MARS1, TMEM175, SCRIB, ZNF212, INPP5E, NDC1, NDUFA2, LPCAT4,
PALD1, AMMECR1, AGGF1, ANO8, PABPC1L, DENND4B, SLC5A3, CSTF2T, GNL3L, ARHGAP27, EIF4EBP2, MRPL9, ZSCAN9, RBM41, PBLD, THNSL2, H2AZ2, SAPCD2, DEPDC1B, SEC22B, GPAT4, ENKD1, GOLM1, RPS6KA4, RNF187,
ATP2B4, FTSJ1, UHRF1, ENTPD1, HS1BP3, HSPA1A, NACC1, EGFLAM, HDDC3, GNG11, ZNF91, PEX12, SNRNP70, SAAL1, POMT2, RBM3, SEM1, ELOB, GALE, LTBP3, PAF1, BLMH, HSPA1B, RNF128, GDPD5,
RRBP1, CPE, RANGAP1, DGKZ, ZKSCAN4, MRNIP, HGH1, ERAP2, SPC24, KCTD17, CCDC90B, UCKL1, GATD1, ELAC1, ZNF83, TRAPPC14, SAMD9, RIOX2, CPSF4, GADD45GIP1, RXRB, NDUFS4, ZNF181, RBM4, KLF11,
LUC7L3, SELENOH, PIAS3, MKS1, DIMT1, TPRG1L, RNASEH2C, ARGLU1, GUCY1B1, DNAJC15, GTF3C5, RAB13, CHST14, DPH1, SRSF1, PSMD3, TALDO1, HGS, RAPGEFL1, PEX11B, CHTF18, ERAL1, S100A11, ZNF223, ACSF3,
POFUT1, STAT1, PLPP6, POLR2L, FCSK, MRPL58, XTBD1, NHLRC3, CCND1, ZNF225, ITGB3BP, SETD1A, AGFG1, HTATSF1, ZNF571, RNASEH2A, UBXN11, TKFC, MTCH1, COA7, CUL1, PLK1, TTL, PKIG, BICD2,
CKAP2L, KIF18B, ANAPC5, CLPB, CNOT11, COL1A1, EIF2B5, TRABD, PFN2, TPD52L1, PROSER1, ARSG, ADAMTS15, FARSB, CALCOCO1, AGPAT3, GNG10, ZNF587B, ARL6IP4, TPGS2, ZNF320, FNDC10, RTL5, NKAP, ATPAF1,
PIP5K1C, NPEPL1, ADD3, CYP4V2, ZNF485, WNK2, FAM78A, DBNL, COMMD2, EWSR1, ARHGAP11A, SLC36A1, INSYN1, CSRP1, MRPL46, AKR1B10, MARCHF5, NAT14, ASAH2B, PROC, ULK3, KCTD12, TRIM27, TMEM168, SF3B3,
SPAG5, MBLAC2, MED29, IQSEC2, RHBDF2, TRIM21, MEIS3, SRD5A3, RIMKLB, MRPS26, ADAMTS2, ENDOD1, SLITRK5, ARFGAP1, TMEM177, PRPSAP1, CCT7, NME6, NUDT3, GMIP, DMAP1, BMS1, VPS16, SFPQ, SAR1B,
ZNF276, PFDN6, WDR75, SF1, TSEN2, TNFRSF21, FRA10AC1, C1orf159, FUBP1, MGRN1, ENTREP3, NSFL1C, NOL12, MRAP2, ATF6B, ATP13A2, LGALS8, RAP1GAP2, ELOVL2, UBTF, ZNF30, MMACHC, TOP3B, APBA2, FAM111B,
BCORL1, MED23, PXDN, RANBP6, C1orf115, SSBP4, SGSH, GFUS, COTL1, CTSO, STOM, CLSTN1, SERINC2, DUS1L, CALM1, ABCD4, ILF3, ZBTB48, FASTKD1, TACC3, HINT2, GGT7, NBAS, CTNNB1, EEFSEC,
HNRNPH3, NUS1, PUF60, CYFIP1, REXO1, DYNC1I2, ENY2, MAGEH1, HGSNAT, TMEM74, TTC31, ATP8B2, RABL6, RAB3GAP1, NDFIP1, SUCLG1, TESC, TAF6, CDK5RAP1, EXO5, CD302, SNRPD2, VANGL2, ARV1, PMVK,
CEP57L1, CTDSP1, TACO1, SLC25A39, TMBIM4, CIZ1, PLAT, AAMDC, THOC7, DHFR, NOC2L, LAMTOR5, ZNF404, COA3, LRPAP1, GGA3, KIF20A, NUF2, SNRPA, SHCBP1, SLC4A2, STK33, INCENP, PABPC4, TTC4,
ILK, HOXA13, PRR11, KCNN4, PCDHGB2, ZNF696, BOP1, STAT2, ZNF205, RBM12, FITM2, ARHGEF1, TMEM150C, PHB1, CEP152, CDCA7, ABHD6, CIAO2A, YTHDC2, ZNF429, DSTYK, PON2, SS18, MRPL48, TEP1,
ZNF358, BBS1, KBTBD7, FYTTD1, RASL10B, GTPBP2, INO80C, FGFR3, QPCT, DDX51, KATNB1, SOX13, MRPS33, SLC33A2, IPO8, ZNF233, UBA3, SMARCD1, ZNF540, USP27X, NEK4, PCBD1, ARHGEF39, SPOUT1, AGRN,
RAI1, SLC22A17, ZNF283, FA2H, HNRNPU, AARS2, MSRB3, NOL6, CYB5A, AAAS, SLC35A1, RAB29, BSDC1, KDM8, MACROH2A2, ZNF24, EMC10, FLOT2, NCAM1, TBCCD1, KLHL5, ASXL1, TMOD2, ZDHHC23, VPS54,
RAD52, DEF8, TMED1, STARD5, SLC25A43, IFT38, ZSCAN26, EPB41L2, SRPRA, HDAC8, IGDCC3, KCNK5, NDUFA1, OSBPL7, TRIM52, COX4I1, FUS, NR2C1, EI24, ZNF671, PITRM1, ARMCX5, HOXB13, JTB, QSOX1,
RPS6KL1, SNX17, PIF1, SLC35B4, ZNF234, ENTPD6, MED20, FAM222A, THEM6, PIGU, EMC1, ZNF605, COBLL1, DNAJA1, TUBB, AIMP1, NGFR, C21orf58, CPVL, SLC7A6, ZNF599, ACP2, LDLRAD3, SEL1L3, ZNF569,
NRGN, RIC8A, UTP3, CYB5R5, OAS3, CENPF, PPP1R14C, ZNF879, PCYT1A, ZNF700, IGSF9B, DDHD2, NUCKS1, MAP2K6, MED16, RBM6, DNMT3B, PIGO, DPY30, NPL, AP2S1, PUDP, TEX261, ACAD8, CTSH,
KLHL17, SPA17, MGAT4B, ZNF445, PILRB, CASP7, PPIP5K1, PRPS2, EEF1AKMT2, GRN, MRPS25, SH3D19, NFE2L3, VPS25, COA1, ABCB7, PSMD10, NSMCE4A, MARVELD1, ACP6, PRMT7, PODXL2, ALAD, NMT2, SYTL2,
FAM217B, PTDSS2, AK1, PLCG2, HEMK1, ZNF774, NRP1, PRX, ZNF239, LHFPL2, ENTPD7, THTPA, MSL3, SLC27A4, REXO2, DNAJC16, SYNJ2BP, MRFAP1, ALKBH8, SLC35B2, STK36, PEX14, JRK, TGFBR2, NME1,
MAGED1, S100A13, ATP5MF, RBM45, MACROH2A1, ZNF224, TMEM109, USP12, TIGD2, MAP3K10, NATD1, RCC2, PFKL, CACFD1, HP1BP3, KRI1, PRPF19, ZNF354B, NIN, NECAP2, ZFP62, TRIM56, TRIM28, DHRS11, TP53I3,
TRIM3, DCTN1, HSD17B4, KIF3C, CALM2, EIF4G2, GGH, COQ8A, AP1S3, NUTM2D, CENPW, ZFYVE28, RUSF1, CASP8, MAN1B1, HNRNPR, SMARCE1, ICOSLG, VTI1B, TMEM67, HAUS5, DERL3, KIFC2, MRPL19, HYPK,
MPZ, IQGAP3, CHCHD7, LPAR2, TYW3, FYCO1, MYCBP, TPM3, ZNF155, SRPRB, SMIM30, PRCC, HSPA8, LRRK1, MANSC1, TSPAN17, CEP290, PYDC1, ZBED5, BRD3OS, MLLT6, LXN, EFTUD2, TOP2B, CEP78,
MIS18A, MOCS1, FAM120A, USB1, MAPRE2, PRKD2, MRPL35, VPS51, PHYH, DPH6

Down-regulated or lower (1370):
AATF, ABHD18, ACAD11, ACADSB, ACBD3, ACBD5, ACER3, ACLY, ACO2, ACSL3, ACTG1, ACTR3, ACVR1B, ACVR2B, ADAM15, ADAM9, ADGRD1, ADIPOR1, ADIPOR2, ADM2, ADNP, ADNP2, ADPGK, ADPRM, AEBP2,
AFF2, AGO3, AGPAT5, AHCYL2, AIRIM, AJUBA, AK3, AKAP10, AKAP17A, AKAP8L, AKIRIN2, AKNA, AKT3, ALCAM, ALDH18A1, ALDH1A2, ALDH2, ALDH6A1, ALG12, ALG13, ALKBH5, AMN1, ANGEL2, ANKMY2, ANKRD10,
ANKRD12, ANO6, AP1S2, AP3B2, APAF1, APEX1, APLF, APPL1, APPL2, ARB2A, ARFGAP3, ARG2, ARHGEF2, ARHGEF37, ARID3A, ARIH1, ARL2BP, ARL3, ARL6IP6, ARMCX2, ARRB2, ARRDC4, ASCC1, ASDURF, ASNS,
ASS1, ATAD1, ATF3, ATF4, ATF7, ATG4A, ATG4D, ATG5, ATP2A2, ATP5F1B, ATP6V0A2, ATP6V1B2, ATP6V1E1, ATP6V1G1, ATP6V1H, ATXN10, ATXN2, ATXN2L, AURKAIP1, AVPI1, AZIN1, B3GALNT2, B4GALT1, BAG1, BAG2,
BAG4, BAIAP2L1, BAMBI, BARD1, BAZ1A, BCAT1, BCKDHA, BCL2L1, BEND6, BEST1, BHLHE40, BICDL1, BKGD, BMP2, BMP8B, BNIP3, BNIP3L, BOC, BORCS7, BRD10, BRD2, BRSK1, BTBD2, BTF3L4, BTG1,
BTG3, BUD31, C12orf57, C15orf61, C17orf100, C1QBP, C4orf46, C5orf22, C5orf24, C6orf136, C8orf33, C8orf88, CAB39L, CADPS2, CALCB, CALU, CAMKK1, CAMLG, CAND1, CANX, CAPN1, CAPN10, CARD16, CARS1, CARS2,
CASP8AP2, CBFA2T2, CCAR2, CCDC127, CCDC174, CCDC51, CCDC59, CCDC91, CCN2, CCNB1IP1, CCND2, CCNG2, CCNJ, CCNT1, CCSAP, CCSER2, CD24, CD55, CD99, CDC25B, CDC42EP1, CDC50A, CDC7, CDH2, CDK16,
CDK4, CDKL2, CDKN2AIP, CDON, CDT1, CEBPB, CEBPG, CECR2, CEP112, CEP170, CEP20, CEP57, CEP85L, CEP89, CERS1, CFAP73, CGGBP1, CHAC1, CHD3, CHGA, CHGB, CHMP4C, CHMP5, CHMP7, CHODL,
CHPF, CHRM4, CHST11, CHST3, CHTOP, CIAO3, CIB3, CITED1, CKS1B, CLCN2, CLCN6, CLDND1, CLEC17A, CLIC4, CLK3, CNIH1, CNN3, CNOT10, CNOT7, CNOT9, CNPY4, CNRIP1, CNST, CNTN4, COASY,
COCH, COG5, COL13A1, COL2A1, COMT, COPG1, COPS3, COQ6, CORO1C, COX15, COX6A1, CPNE7, CRAT, CREM, CRKL, CS, CSNK1E, CTDNEP1, CTDSP2, CTDSPL2, CTSL, CUL3, CUL4A, CUL4B, CXorf38,
CYB561A3, CYB5D1, CYB5R4, DAND5, DARS1, DAXX, DBT, DCAF11, DCAKD, DCLK1, DCLRE1C, DCTN2, DCTN4, DCUN1D4, DCXR, DDIT3, DDIT4, DDOST, DDR2, DDRGK1, DDTL, DDX39B, DDX50, DDX56, DDX59,
DENND6A, DENR, DEPDC1, DEPTOR, DERL1, DERL2, DESI2, DFFB, DHCR7, DHRS3, DIAPH1, DIAPH2, DIS3, DLC1, DLX2, DNAJB9, DNAJC27, DNER, DNHD1, DOCK2, DPY19L3, DPYSL2, DRAP1, DSC3, DTL,
DUSP12, DUSP16, DVL1, DVL2, DXO, DYM, DZIP1, DZIP3, EAF1, ECH1, EDEM1, EEF1A1, EEF1B2, EEF1D, EEF2, EIF1, EIF1AD, EIF2A, EIF2AK2, EIF2B2, EIF2S2, EIF2S3, EIF2S3B, EIF3D, EIF3F,
EIF3L, EIF4A1, EIF4A3, EIF4B, EIF4EBP1, EIF5, ELL3, ELOVL5, ELP5, EMD, ENO2, ENOPH1, ENTR1, EPPK1, EPRS1, ERI1, ERO1A, ERP29, ESCO1, ESRRA, ESS2, ESYT2, ETFDH, ETS2, EXD2,
EYA3, FAABTP, FAAP24, FAM120C, FAM156A, FAM161B, FAM20B, FAM216A, FAM219A, FAM221A, FAM241B, FAM24B, FAM89A, FBRS, FBXL17, FBXO21, FBXO25, FBXO34, FBXO45, FBXO5, FBXW5, FCF1, FCGBP, FCGRT, FCHSD2,
FDFT1, FDPS, FERMT2, FERRY3, FKBP14, FLNA, FLRT2, FLVCR1, FOXA1, FOXB1, FOXD3, FOXM1, FSTL4, FUT8, FXR2, FYRD1, FZD1, FZD5, FZD7, FZD8, FZD9, GABARAPL1, GABRB3, GADD45A, GALNT3,
GALP, GALR2, GARS1, GAS2L1, GATAD1, GBA1, GBE1, GDAP2, GDNF, GEMIN4, GFPT1, GGNBP2, GGPS1, GHITM, GID8, GLIPR1L2, GLOD4, GLS2, GLUL, GMCL1, GMEB2, GMPR2, GNA13, GNAZ, GNG4,
GNPAT, GNPNAT1, GOLGA7, GOLGA8B, GOLGA8T, GOLPH3, GPANK1, GPBP1L1, GPN3, GPR108, GPR137C, GPR155, GPR19, GPS2, GPSM1, GPT2, GRID1, GRK4, GRM8, GRPEL2, GSE1, GSTP1, GTF2H1, GTF2H3, GTPBP6,
GUCD1, GXYLT1, H2BC12, HACD3, HASPIN, HAUS2, HAUS4, HBS1L, HDIP1, HECA, HERC4, HERC5, HERPUD1, HERPUD2, HHAT, HINT1, HINT3, HIRA, HMGA1, HMGCS1, HMGN4, HNRNPF, HNRNPUL1, HOMER2, HOOK2,
HOXB9, HOXC11, HS3ST3A1, HS3ST3B1, HSCB, HSD11B1L, HSD17B6, HSD17B7, HSDL2, HSF1, HSF2, HSP90AA1, IARS1, ID1, ID2, ID3, ID4, IDE, IDI1, IFIT5, IFRD1, IGBP1, IL6ST, IMMP2L, IMPDH2,
ING1, INHBE, INO80, INSC, INSIG1, INTS10, INTS9, IPMK, IPO5, IQCB1, IRAK3, IRF2BP2, IRF2BPL, ISL2, ITGB1, JADE1, JAG1, JAG2, JDP2, JMJD6, JOSD1, JOSD2, KANSL2, KAT5, KAT7,
KATNA1, KBTBD2, KBTBD4, KCNH2, KCNJ8, KCNK1, KCTD13, KCTD15, KCTD16, KCTD9, KDM3A, KDM4A, KDM5B, KDM6B, KDM7A, KIAA0753, KICS2, KIF13B, KIF3A, KLC4, KLF10, KLF9, KLHDC10, KLHL22, KLHL3,
KMT5A, KPNA4, KPNB1, KPTN, KRR1, L2HGDH, LAMP1, LAMTOR3, LARP6, LDHD, LENG1, LEPROTL1, LETMD1, LGALS12, LGR5, LIN52, LIN7B, LLGL1, LMBRD1, LMF2, LNPK, LOC102724023, LOC102724560, LOC112694756, LONP1,
LONRF1, LONRF3, LOX, LPL, LRFN4, LRIG3, LRP11, LRPPRC, LRRC41, LRRC42, LRRC58, LRRC61, LRRC8D, LTAP1, LYPD1, LYRM1, LYSMD1, LZIC, MACIR, MACO1, MAF, MAFG, MAGI1, MAGOHB, MAN1A1,
MANEAL, MAP1B, MAP2K1, MAP2K4, MAP3K21, MAP6, MAP7D1, MAPK1, MAPK7, MAPK8IP2, MAPK9, MARK3, MASTL, MAZ, MBD6, MBTD1, MCFD2, MCPH1, MCRIP2, MCUR1, MDK, MDM2, MED10, MED12, MED22,
MED8, MED9, METTL25, METTL25B, METTL4, MEX3C, MFGE8, MFHAS1, MFSD11, MFSD8, MGST1, MIER1, MIMS1, MINAR1, MIPOL1, MIS12, MIURF, MLH3, MLLT11, MLXIPL, MMAB, MMP24, MMS22L, MMUT, MOAP1,
MOB1A, MON1B, MPDU1, MPRIP, MPST, MRGBP, MRM3, MRPS15, MRPS18B, MRPS30, MRPS7, MSMO1, MSX1, MSX2, MTAP, MTFR1L, MTHFD1L, MTHFD2, MTHFR, MTMR9, MTO1, MTPN, MTRFR, MUSK, MVD,
MYBBP1A, MYL6B, MYO1D, MYO1E, MYO5C, MYOM2, MZT2A, NAA25, NAA38, NABP2, NACA, NAMPT, NANP, NARS1, NAT8, NBPF10, NBPF11, NBPF15, NBPF20, NCAPH2, NCOA3, NCOA4, NCOA7, NDEL1, NDNF,
NDUFS1, NEDD1, NEFL, NEFM, NEIL2, NEK9, NELFA, NELFE, NFE2L1, NFIL3, NFKBIA, NFKBIL1, NGDN, NHLRC1, NHSL1, NIPA1, NIPSNAP2, NIT1, NKAPD1, NKX3-1, NOCT, NOG, NOL9, NOMO2, NOP53,
NPAT, NPRL3, NR1D2, NR4A1, NR4A2, NRDE2, NSD2, NSDHL, NSMCE2, NT5C3A, NT5C3B, NUDT2, NUMBL, NUP155, NUP42, NXN, OARD1, ODR4, OGG1, ORMDL1, OS9, OSTN, OTUD7B, OTULINL, OVCA2,
OXNAD1, OXR1, P4HA1, PABPC1, PAFAH1B3, PAICS, PALS1, PAPOLA, PAQR4, PARD3B, PARD6B, PARPBP, PARS2, PAXIP1, PBRM1, PCDHB16, PCGF6, PCK2, PCM1, PCP4L1, PDE8A, PDP2, PDPK1, PDXP, PEBP1,
PELI1, PELO, PELP1, PEX11A, PFKFB4, PFKP, PFN1, PGBD5, PGF, PGLS, PHACTR1, PHB2, PHC1, PHC2, PHF21B, PHF23, PHF8, PHGDH, PIGH, PIM3, PIPOX, PITHD1, PITPNA, PJA2, PKP2,
PLD3, PLD6, PLEKHH3, PLOD2, PLP2, PLPP6, PLRG1, PLS3, PLXDC1, PLXNA3, PMAIP1, PMEPA1, PMS2, PNMA1, PNPLA6, PNPLA8, PODNL1, POLA1, POLDIP2, POLDIP3, POLE3, POLGARF, POLR1B, POLR1D, POLR2H,
POLR3D, POMK, POPDC1, POT1, PPFIA2, PPIL3, PPM1A, PPP1R11, PPP1R12B, PPP1R15A, PPP1R15B, PPP2CA, PPP2R2A, PPP2R3A, PPP2R3C, PPP3CC, PPP4R3A, PPY, PRADC1, PRDX2, PRDX3, PRDX5, PRELID3B, PRIM2, PRIMPOL,
PRKAB1, PRKACB, PRKG1, PRKN, PRPF6, PRR7, PRRG2, PSAT1, PSEN1, PSMA6, PSMB5, PSMC1, PSMC3IP, PSMD5, PSMD9, PSPH, PTGES3, PTK2, PTPN9, PVR, PYCR2, PYGL, PYROXD1, QARS1, QNG1,
R3HDM2, RAB11FIP5, RAB24, RAB34, RAB39B, RAB3IP, RAB6A, RABL3, RACK1, RAD23A, RALGAPA1, RANBP1, RANGRF, RARS2, RASGEF1B, RASSF1, RB1, RBAK-RBAKDN, RBBP8, RBM15B, RBM18, RBM23, RBM7, RCBTB1, RECQL,
RECQL4, REEP4, RFC2, RFC4, RFC5, RFLNB, RFWD3, RFX3, RGMB, RGS16, RGS7, RHBDD3, RHOBTB3, RHOQ, RILPL1, RIMOC1, RIN3, RIOK3, RITA1, RLF, RMND5A, RNASE7, RNASE9, RND3, RNF103-CHMP3,
RNF14, RNF167, RNF169, RNF19A, RNF220, RNF41, RNPS1, RORA, RPL12, RPL13A, RPL26, RPL37, RPL41, RPL5, RPL6, RPL8, RPLP0, RPLP1, RPS11, RPS2, RPS21, RPS3, RPS3A, RPS5, RPS6,
RPS6KA5, RPS6KA6, RPS8, RSBN1, RSL24D1, RTL6, RUNDC3A, RUSC1, RYBP, S100A9, S100PBP, SACK1G, SACK1H, SAMD1, SAMTOR, SANBR, SAP30, SARAF, SARS1, SART3, SAT2, SBNO1, SC5D, SCAPER, SCD,
SCGB1D1, SCIN, SCMH1, SCML1, SCO1, SCYL2, SCYL3, SDC2, SDC4, SDCBP, SDCBP2, SDE2, SDR39U1, SEC11A, SEC63, SECISBP2, SEH1L, SENP1, SENP3, SENP7, SEPHS1, SERPINE2, SERTAD4, SESN2, SFTPA2,
SGCB, SGCD, SGTB, SH2B3, SH3GLB1, SH3YL1, SHB, SHKBP1, SHLD2, SHMT1, SHMT2, SIAH1, SIAH2, SINHCAF, SIPA1L1, SIRT1, SIX1, SKA1, SLC15A4, SLC16A13, SLC19A2, SLC1A4, SLC1A5, SLC20A1, SLC25A1,
SLC25A11, SLC25A17, SLC25A29, SLC25A3, SLC25A4, SLC25A42, SLC25A6, SLC2A1, SLC2A13, SLC35D1, SLC35F1, SLC35G2, SLC36A4, SLC38A1, SLC38A2, SLC39A1, SLC39A10, SLC39A14, SLC39A7, SLC39A9, SLC3A2, SLC41A3, SLC43A1, SLC4A8, SLC6A15,
SLC6A8, SLC6A9, SLC71A1, SLC7A1, SLC7A11, SLC7A5, SLC9B2, SLFN11, SMAD2, SMAD5, SMAD7, SMAD9, SMC5, SMCR8, SMG6, SMG9, SMIM11, SMURF2, SNAP25, SNAP29, SNCA, SNRNP25, SNRNP48, SNRPA1, SNX6,
SOAT2, SOCS2, SOCS4, SOD2, SOS2, SOX12, SOX9, SP2, SP3, SPAG7, SPATS2, SPECC1L, SPNS1, SPPL2A, SPRY1, SREBF1, SREBF2, SRFBP1, SRR, SRRM5, SRXN1, ST13, ST6GALNAC6, STAC3, STAG2,
STAMBP, STARD4, STAU1, STC1, STC2, STIM1, STK17B, STK35, STMN3, STX10, STXBP4, STXBP5L, SUCLA2, SUGP2, SULF1, SULT1A1, SULT4A1, SUMF2, SUPT16H, SUPV3L1, SVBP, SWAP70, SWT1, SYNC, SYP,
SYS1, SYT12, SYT14, TADA1, TADA3, TAF1A, TARS1, TBC1D15, TBC1D22A, TBC1D3L, TBC1D5, TBK1, TBKBP1, TBL1XR1, TBL2, TBP, TC2N, TCAF1, TCF20, TCF25, TCF7L1, TDG, TDRD3, TEF, TENM3,
TENT4A, TENT5C, TES, TFPT, TFRC, TGIF2, THAP1, THAP3, THAP4, THAP5, THAP9, THOC5, TIGD5, TIPARP, TIPE1, TIPIN, TIPRL, TLE1, TLK2, TM2D3, TMBIM6, TMED10, TMED2, TMED3, TMED4,
TMEM101, TMEM106B, TMEM116, TMEM120A, TMEM123, TMEM143, TMEM147, TMEM18, TMEM183A, TMEM198, TMEM209, TMEM225B, TMEM243, TMEM268, TMEM43, TMEM45A, TMEM68, TMEM79, TMEM97, TMSB4X, TMTC1, TMUB2, TNFAIP8L2-SCNM1, TNFRSF10A, TNFRSF10B,
TNFRSF10D, TNFRSF6B, TNKS, TNNC1, TOB2, TOM1, TOMM20, TOP3A, TOPBP1, TOR1A, TOR1B, TOX4, TP53BP2, TP53I13, TPCN1, TPM4, TPT1, TRIB3, TRIM23, TRIM35, TRIM4, TRIP6, TRMO, TRMT10A, TRMT2A,
TRPC1, TRPM7, TSC22D3, TSNAX, TSPAN12, TSPAN2, TSPAN7, TSPO, TSR1, TSTD2, TTC17, TTC21B, TTC38, TTC7B, TTLL1, TTLL11, TULP4, TUSC3, TWSG1, TXLNG, TXN2, TXNDC16, TXNL4B, TXNRD1, TYSND1,
UBE2D2, UBE2G1, UBE2M, UBE2QL1, UBE2R2, UBE2V2, UBE2W, UBE2Z, UBE3A, UBE3B, UBXN1, UBXN4, UBXN8, UFC1, UGGT2, UIMC1, UNC13A, UNC5D, UPF2, UPF3B, UQCC6, USF2, USP11, USP25, USP36,
USP5, UTP11, UTP4, VAV3, VEGFA, VHL, VIM, VPS37A, VPS53, VSIG2, VTA1, WASHC2A, WASL, WBP2, WDR1, WDR13, WDR45B, WDR76, WRAP73, WSB1, WSB2, XBP1, XIAP, XPNPEP3, XPO7,
XPOT, XRCC3, YEATS4, YPEL2, YPEL5, YRDC, YY1, ZBED4, ZBTB1, ZBTB11, ZBTB18, ZBTB2, ZBTB21, ZBTB25, ZBTB41, ZC2HC1C, ZC3H14, ZC3H8, ZCCHC7, ZDBF2, ZFAND1, ZFAND2A, ZFAND3, ZFAND5, ZFP91,
ZHX2, ZNF121, ZNF141, ZNF143, ZNF165, ZNF189, ZNF25, ZNF254, ZNF268, ZNF274, ZNF282, ZNF286A, ZNF296, ZNF333, ZNF335, ZNF395, ZNF410, ZNF423, ZNF432, ZNF444, ZNF507, ZNF543, ZNF557, ZNF558, ZNF584,
ZNF624, ZNF655, ZNF711, ZNF724, ZNF740, ZNF747, ZNF75D, ZNF76, ZNF8, ZNF805, ZNF84, ZNF850, ZNF853, ZNF875, ZNG1B, ZNG1E, ZRANB3, ZSWIM7, ZSWIM9, ZYG11B
